Gene set: LJP006 SKBR3 3H-linifanib-3.33
Species: Homo sapiens
Database: Enrichr library LINCS L1000 Chem Pert
Set type: genes differentially expressed after treatment with a drug or compound
Resource: https://clue.io/

Up-regulated or higher (37):
- ITM2A (integral membrane protein 2A)
- NDRG1 (N-myc downstream regulated 1)
- CXCL14 (C-X-C motif chemokine ligand 14)
- MARCKSL1 (MARCKS like 1)
- GPNMB (glycoprotein nmb)
- FN1 (fibronectin 1)
- FRZB (frizzled related protein)
- ENPP2 (ectonucleotide pyrophosphatase/phosphodiesterase 2)
- H4C3 (H4 clustered histone 3)
- LYZ (lysozyme)
- RGCC (regulator of cell cycle)
- HBB (hemoglobin subunit beta)
- TSPAN7 (tetraspanin 7)
- CYP4B1 (cytochrome P450 family 4 subfamily B member 1)
- NRP1 (neuropilin 1)
- SELENBP1 (selenium binding protein 1)
- CHEK2 (checkpoint kinase 2)
- ATF3 (activating transcription factor 3)
- MAFB (MAF bZIP transcription factor B)
- TRAPPC10 (trafficking protein particle complex subunit 10)
- SPRY2 (sprouty RTK signaling antagonist 2)
- GRB10 (growth factor receptor bound protein 10)
- PCDH9 (protocadherin 9)
- AKR1C3 (aldo-keto reductase family 1 member C3)
- FABP7 (fatty acid binding protein 7)
- HLA-DPA1 (major histocompatibility complex, class II, DP alpha 1)
- A2M (alpha-2-macroglobulin)
- SLC2A3 (solute carrier family 2 member 3)
- FOLR1 (folate receptor alpha)
- CTSV (cathepsin V)
- LEF1 (lymphoid enhancer binding factor 1)
- SLIT2 (slit guidance ligand 2)
- FLNB (filamin B)
- UBQLN2 (ubiquilin 2)
- SELENOP (selenoprotein P)
- NEFL (neurofilament light chain)
- SPARC (secreted protein acidic and cysteine rich)

Down-regulated or lower (41):
TIMP1, ADRB2, CNN1, SLC15A2, PXDN, TFPI2, OXA1L, ADAM28, DSE, IMPDH2, RAB31, BASP1, PROM1, HTATIP2, JADE2, CLDN10, GPATCH8, COL5A1, TSPYL5, LGALS1, CD37, ORAI3, ALDH1A3, CEACAM6, IRS2,
MARCKS, ACTG2, SERPINF1, TANK, ETV5, PGAP3, CAB39, TNC, CPM, PADI2, KRT23, ACSL5, OPN3, GDF15, EEF1A2, ACTA2
